Organism: Homo sapiens
Source: Harmonizome dataset LINCS L1000 CMAP CRISPR Knockout Consensus Signatures
Set type: gene perturbation
Association: gene-gene associations by differential expression of gene A following perturbation of gene B
Measurement: gene expression by L1000 assay

Increased expression (250):
RGS5, SPRED2, GAPDH, LYN, ASPN, THBS2, CDH1, SERPINF1, AREG, CLEC3B, STAT3, A2M, EIF5A, NPY1R, POU2AF1, TMT1A, HLA-DQA1, LITAF, MT1E, PLK1, MBL2, ELK3, NT5E, TFPI, SWAP70,
FIS1, SERPINA3, IL6R, IGFBP6, GPR137B, GPX1, EEF1A2, PDGFRL, C3, CRABP1, RBM47, CXCL14, SRPX, RAMP1, CYBA, ISYNA1, HNRNPL, SPINK1, MFAP5, FN1, DEPP1, CD93, MBOAT7, KDSR, TMEM176B,
GPRC5A, LEFTY1, BPIFA1, CTNNB1, BAX, ISLR, MT1X, TXLNA, RFTN1, NPEPL1, SPON2, MGP, PAPSS2, C1orf54, LMO2, TMEM176A, PHLDA2, EPS8, NDRG2, ARMCX1, SELENOW, CD79A, COL6A2, HS3ST2, MT1H,
PCDH17, SFRP4, TFCP2L1, TNFRSF10B, THBS1, WDR7, ADAMTS1, XPO7, CTSH, MT1F, ISG20, MT1G, CFH, CLTB, TCF25, HSPA1A, LSM5, IFI27, TIMP3, GRINA, GAS6, EEF1D, PNMA2, PLCG2, IMPDH2,
DNAJB4, SELENOP, DDIT4, PDGFD, SPINT2, NUTF2, C4BPA, METRN, FLT3, GUCY1A1, IPO13, DRAM1, SHTN1, ARPC1B, IER3, PLA2G10, SEL1L3, PTPRK, PLK2, AP2A2, RUVBL1, LGMN, MT1HL1, ATP6V1H, KLF2,
CRIP1, BTG2, PABPC4, GPX3, ICAM2, LRRFIP1, HSPH1, PPDPF, SETBP1, SLIT1, CREBL2, CRLF1, TRIM8, RNASE1, HMGB3, COL14A1, RASSF2, CLDN7, KLF6, PTPRE, ZSCAN18, MCAM, YBX1, ISG15, MVP,
GMDS, NCAN, PALLD, WWP2, FUCA1, TNFAIP6, AKIRIN1, JUND, EOGT, EPHX1, CD74, EFHD1, PROM1, RPS27L, PDGFRB, HABP2, TNFSF13, NFATC1, INSR, MTUS1, ISOC2, AHCY, LAT2, COL9A3, MARCKSL1,
AQP1, SLC66A2, SMAD2, TSPAN4, CYB5R2, PDE1A, ACTA2, ATP5F1D, KRAS, TUBB2A, PLIN3, FCGRT, PLAAT3, GEM, CCL21, KIAA0930, GPNMB, LPP, SERPINA5, DDR2, DNASE1L3, CAPG, DPYSL2, GOLGA8H, SH2B3,
NOP53, BLNK, MUC2, ATP6V0D1, TGFA, GABARAPL1, SCARB1, DBN1, AHSA1, XIC, MUC5B, LTBP2, COX7A1, SPRY4, MICAL1, COPG1, ACP5, TUBA1A, NDN, CYRIA, KCNQ2, SLC25A6, GRB14, CD37, CTSD,
ADIRF, CD81, TWF2, FGL1, AMBP, FGF1, PNMA8A, LGALS4, KRT14, KIAA0040, PTK2, PBLD, KRT8, SLA, PPIF, MIA, CHEK2, F3, CPM, MYH11, CISH, AMDHD2, PLEKHJ1, ANPEP, TBCB

Decreased expression (249):
NFATC3, S100A9, CHI3L1, CEACAM6, S100A8, LEF1, HS2ST1, ANXA3, SSBP2, PAN2, CRISP3, RHOBTB3, GBP1, LTF, CDC42EP3, CXCL10, CSRP3, KIF20A, CLC, S100P, S100A12, CHAC1, ELANE, CADM1, HBD,
CD69, PRUNE2, ALOX5, FCER1A, GABRE, IFI44, MNDA, TNFAIP2, NTS, WT1, BASP1, CPD, RPS4Y1, AGR2, ITK, HBB, ID1, MAP7, HPGD, ANXA1, PCP4, CXCL11, CSGALNACT1, SCARB2, TWIST1,
TPD52L1, SERPINE2, TPSAB1, CITED2, DNAJA3, CEACAM8, MS4A3, ERAP2, RNASE2, CHN1, FCN1, IRS2, SLC1A3, SLPI, MGAM, TDO2, GJA1, ASNS, BTN3A3, ALDH3B2, SRSF7, GSTA4, NPR3, PDGFC, ARL4A,
TMEM100, CSTA, HDC, GNAO1, BANK1, LYZ, PER3, HNRNPH3, CAV2, CDKN2C, DEFA4, ID4, IFT57, PRSS21, CXADR, CLEC2B, NMU, CEACAM1, NOTCH2, PSAT1, CHIT1, SRD5A1, PGD, KYNU, FXYD3,
MMP7, GGH, CTSG, WNT5A, BTBD3, CLGN, ARNT2, IFI44L, SORL1, C1orf56, H2BC5, NUP160, RPL10, BTN3A2, LPAR6, ROBO1, CST7, KLK11, CPB1, SLC2A5, MRPS16, PTGER4, HACD3, RALB, NECTIN3,
TARP, ID2, YAP1, ZMYND11, PIP5K1B, CDR2L, FABP4, FABP5, ABCC1, ATP8A1, KAZN, GALNT7, PBX1, TOB1, AUTS2, ANKRD49, SSX1, MID1, SRSF1, FGFR1, GPM6A, LOX, ESYT1, ID3, CAMP,
ANOS1, ALOX5AP, NXN, HMGCS2, PRG2, ITPR1, FZD6, BTN3A1, PDE4D, UQCRFS1, CNPY2, THAP9-AS1, CPA3, ALDH3A1, BPI, GPR65, BCAT1, POF1B, HOXB7, PRKCA, NDNF, TMEM106C, REXO2, TMEM126B, FHL1,
GUSBP3, TMPRSS11E, KLK2, GZMA, HLA-DMB, SMAD5, SLCO1B3, AIMP1, RCHY1, KLK8, FBXL5, ING2, MEIS2, UPF3B, LYST, ABCC4, MPPED2, CSAD, AOPEP, KYAT3, NR1D2, RGCC, ITGAE, FLRT3, MTMR2,
SLC35E2B, TMSB15A, MEIS1, TIA1, ITGB3BP, NR4A2, APOBEC3A, TCIM, IFRD2, GPATCH8, PPM1H, MPO, CA3, P3H2, PAFAH1B1, CD48, SKIC3, BDNF, CLEC5A, CHPT1, PLBD1, TENM3, GPR171, CANX, CDC7,
GSTM3, SULT2B1, INHBB, LYPD1, SUSD4, KANK1, H2AC8, EPHB2, CETN2, TCF21, B4GALT5, COMMD3, VCPKMT, ORMDL2, DOCK9, OSBPL10, MMP2, BIN2, LUC7L3, SMARCC2, NREP, MRPL42, PAWR, FLNA

Gene set: REL
v-rel avian reticuloendotheliosis viral oncogene homolog. This gene encodes a protein that belongs to the Rel homology domain/immunoglobulin-like fold, plexin, transcription factor (RHD/IPT) family. Members of this family regulate genes involved in apoptosis, inflammation, the immune response, and oncogenic processes. This proto-oncogene plays a role in the survival and proliferation of B lymphocytes. Mutation or amplification of this gene is associated with B-cell lymphomas, including Hodgkin's lymphoma. Single nucleotide polymorphisms in this gene are associated with susceptibility to ulcerative colitis and rheumatoid arthritis. Alternative splicing results in multiple transcript variants encoding different isoforms. [provided by RefSeq, Apr 2014] (NCBI Entrez Gene Database, 5966)
Link: https://ncbi.nlm.nih.gov/gene/5966
